# LJP005 SKBR3 24H-NU-7441-3.33

Organism: Homo sapiens
Source: Enrichr library LINCS L1000 Chem Pert
Set type: genes differentially expressed after treatment with a drug or compound
Resource: https://clue.io/

Up-regulated or higher (49):
- DACH1 (dachshund family transcription factor 1)
- C14orf132 (chromosome 14 open reading frame 132)
- CCND2 (cyclin D2)
- GNPTAB (N-acetylglucosamine-1-phosphate transferase subunits alpha and beta)
- PLPP3 (phospholipid phosphatase 3)
- RRAGC (Ras related GTP binding C)
- CAMK2N1 (calcium/calmodulin dependent protein kinase II inhibitor 1)
- LTF (lactotransferrin)
- MLPH (melanophilin)
- PLCB4 (phospholipase C beta 4)
- ALDOC (aldolase, fructose-bisphosphate C)
- XYLT1 (xylosyltransferase 1)
- SCD (stearoyl-CoA desaturase)
- GNS (glucosamine (N-acetyl)-6-sulfatase)
- HSPA2 (heat shock protein family A (Hsp70) member 2)
- NELL2 (neural EGFL like 2)
- ATP2A3 (ATPase sarcoplasmic/endoplasmic reticulum Ca2+ transporting 3)
- TXNIP (thioredoxin interacting protein)
- BHLHE40 (basic helix-loop-helix family member e40)
- LDLR (low density lipoprotein receptor)
- FCGRT (Fc gamma receptor and transporter)
- RAP1GAP (RAP1 GTPase activating protein)
- AGR2 (anterior gradient 2, protein disulphide isomerase family member)
- PYCARD (PYD and CARD domain containing)
- ZC3H12A (zinc finger CCCH-type containing 12A)
- ETV5 (ETS variant transcription factor 5)
- KIF5C (kinesin family member 5C)
- APOD (apolipoprotein D)
- SOX9 (SRY-box transcription factor 9)
- GALNT6 (polypeptide N-acetylgalactosaminyltransferase 6)
- H2AC6 (H2A clustered histone 6)
- S100P (S100 calcium binding protein P)
- DUSP4 (dual specificity phosphatase 4)
- PIP5K1B (phosphatidylinositol-4-phosphate 5-kinase type 1 beta)
- TMT1A (thiol methyltransferase 1A)
- BNIP3L (BCL2 interacting protein 3 like)
- CEACAM6 (CEA cell adhesion molecule 6)
- TSKU (tsukushi, small leucine rich proteoglycan)
- LGALS3BP (galectin 3 binding protein)
- GJA1 (gap junction protein alpha 1)
- FDFT1 (farnesyl-diphosphate farnesyltransferase 1)
- WASHC4 (WASH complex subunit 4)
- FNDC3B (fibronectin type III domain containing 3B)
- STC2 (stanniocalcin 2)
- PNMA2 (PNMA family member 2)
- ITGB5 (integrin subunit beta 5)
- FOXN3 (forkhead box N3)
- RCBTB2 (RCC1 and BTB domain containing protein 2)
- TMEM131 (transmembrane protein 131)

Down-regulated or lower (44):
FN1, VCAM1, MET, SRSF7, C6orf62, MAGEA3, RRM2, CP, ARHGAP29, MYOF, TNC, PRKAG2, FGG, EMX2, MGP, TPM1, SLC35F2, BIRC3, TFPI, KIF20A, NMU, APOC1, C3, WT1, SLC43A3,
CDC25A, AURKA, IFRD2, GRB14, SPRR1B, MMP7, TIMP3, RAD23B, PSME2, CEP55, LAMA3, CAV2, CCN1, FGF13, NNMT, SNX10, CCL2, SPP1, MAGEA6
